isradipine-6347
Homo sapiens, Harmonizome dataset CMAP Signatures of Differentially Expressed Genes for Small Molecules

Set type: small molecule perturbation
Association: gene-small molecule associations by differential expression of gene following small molecule perturbation
Measurement: gene expression by microarray

Increased expression (100):
- AKR1C4 (aldo-keto reductase family 1 member C4)
- AKR7A3 (aldo-keto reductase family 7 member A3)
- ALG12 (ALG12 alpha-1,6-mannosyltransferase)
- AP1S1 (adaptor related protein complex 1 subunit sigma 1)
- APOBEC3G (apolipoprotein B mRNA editing enzyme catalytic subunit 3G)
- ASH1L (ASH1 like histone lysine methyltransferase)
- ATPAF2 (ATP synthase mitochondrial F1 complex assembly factor 2)
- B9D2 (B9 domain containing 2)
- BAIAP3 (BAI1 associated protein 3)
- BET1L (Bet1 golgi vesicular membrane trafficking protein like)
- BIN1 (bridging integrator 1)
- BLTP3B (bridge-like lipid transfer protein family member 3B)
- BTBD7 (BTB domain containing 7)
- CDH7 (cadherin 7)
- CFLAR (CASP8 and FADD like apoptosis regulator)
- CRYBB2P1 (crystallin beta B2 pseudogene 1)
- DESI2 (desumoylating isopeptidase 2)
- DOCK5 (dedicator of cytokinesis 5)
- EGR1 (early growth response 1)
- ERC2-IT1 (ERC2 intronic transcript 1)
- FBXW10B (F-box and WD repeat domain containing 10B)
- FGF1 (fibroblast growth factor 1)
- FGF5 (fibroblast growth factor 5)
- FOXF2 (forkhead box F2)
- FUT6 (fucosyltransferase 6)
- GABARAPL1 (GABA type A receptor associated protein like 1)
- GAL3ST4 (galactose-3-O-sulfotransferase 4)
- GLYR1 (glyoxylate reductase 1 homolog)
- GRK3 (G protein-coupled receptor kinase 3)
- HAMP (hepcidin antimicrobial peptide)
- HIRA (histone cell cycle regulator)
- HMOX1 (heme oxygenase 1)
- HOXB5 (homeobox B5)
- IFFO1 (intermediate filament family orphan 1)
- IFI6 (interferon alpha inducible protein 6)
- IGHG1 (immunoglobulin heavy constant gamma 1 (G1m marker))
- IKZF1 (IKAROS family zinc finger 1)
- ITPR1 (inositol 1,4,5-trisphosphate receptor type 1)
- KDM4C (lysine demethylase 4C)
- KLHDC3 (kelch domain containing 3)
- LAMC2 (laminin subunit gamma 2)
- LIG3 (DNA ligase 3)
- LIG4 (DNA ligase 4)
- LOC257152
- MAN1A1 (mannosidase alpha class 1A member 1)
- MCL1 (MCL1 apoptosis regulator, BCL2 family member)
- MGAT2 (alpha-1,6-mannosyl-glycoprotein 2-beta-N-acetylglucosaminyltransferase)
- MLANA (melan-A)
- MTA1 (metastasis associated 1)
- N4BP1 (NEDD4 binding protein 1)
- NCBP1 (nuclear cap binding protein subunit 1)
- NEU3 (neuraminidase 3)
- NOL10 (nucleolar protein 10)
- NPFFR1 (neuropeptide FF receptor 1)
- OVGP1 (oviductal glycoprotein 1)
- PDCD2 (programmed cell death 2)
- PDGFB (platelet derived growth factor subunit B)
- PDLIM7 (PDZ and LIM domain 7)
- PDS5A (PDS5 cohesin associated factor A)
- PIM2 (Pim-2 proto-oncogene, serine/threonine kinase)
- PLEKHF1 (pleckstrin homology and FYVE domain containing 1)
- PLEKHO1 (pleckstrin homology domain containing O1)
- POU6F1 (POU class 6 homeobox 1)
- PPP4R4 (protein phosphatase 4 regulatory subunit 4)
- PQBP1 (polyglutamine binding protein 1)
- PRB1 (proline rich protein BstNI subfamily 1)
- PRDX2 (peroxiredoxin 2)
- PTGES2 (prostaglandin E synthase 2)
- PTK6 (protein tyrosine kinase 6)
- PTPRU (protein tyrosine phosphatase receptor type U)
- R3HCC1L (R3H domain and coiled-coil containing 1 like)
- RABEP1 (rabaptin, RAB GTPase binding effector protein 1)
- RASGRF1 (Ras protein specific guanine nucleotide releasing factor 1)
- RIN3 (Ras and Rab interactor 3)
- RNF125 (ring finger protein 125)
- RSPH14 (radial spoke head 14 homolog)
- S100A13 (S100 calcium binding protein A13)
- SLC24A2 (solute carrier family 24 member 2)
- SLC66A1 (solute carrier family 66 member 1)
- SMAD7 (SMAD family member 7)
- SRD5A3 (steroid 5 alpha-reductase 3)
- STBD1 (starch binding domain 1)
- STK4 (serine/threonine kinase 4)
- SULT1B1 (sulfotransferase family 1B member 1)
- TAPBP (TAP binding protein)
- TBL1Y (transducin beta like 1 Y-linked)
- TGFA (transforming growth factor alpha)
- THBD (thrombomodulin)
- TNS1 (tensin 1)
- TRD (T cell receptor delta locus)
- TRMO (tRNA methyltransferase O)
- TSPAN2 (tetraspanin 2)
- TTLL3 (tubulin tyrosine ligase like 3)
- UAP1L1 (UDP-N-acetylglucosamine pyrophosphorylase 1 like 1)
- UNC119 (unc-119 lipid binding chaperone)
- ZMYM2 (zinc finger MYM-type containing 2)
- ZNF224 (zinc finger protein 224)
- ZNF286A (zinc finger protein 286A)
- ZNF287 (zinc finger protein 287)
- ZNF492 (zinc finger protein 492)

Decreased expression (97):
ADAM15, AKR1B1, ALDH2, ALKBH4, ARHGAP32, BCL11B, C10orf88, C5, CDH3, CDR2L, CEP131, CTC1, DCLRE1A, DDIT3, DHX16, DUSP8, EEF2KMT, ELP3, ELP6, ERI3, ETNK2, EVPL, FADS2, FAM53B, FAM86C1P,
FANCC, GALNT14, GPR39, GRAMD4, GYS1, H3C8, HIVEP3, HOXA4, HSPA2, IFT54, IGFLR1, IL17RA, IL4R, IREB2, ISYNA1, ITGA5, ITGB2, KATNIP, KDM4D, KDM5C, KLF7, LONRF3, LPAR6, LRP3, LRRK1,
LY6G5C, LZTR1, MAGEH1, MOXD1, MRM1, MRPL41, MTG1, MUL1, MYBBP1A, NR1H2, PAN2, PDLIM2, PHF11, PIGZ, PLA2G7, PLCB3, PLPPR4, PMF1, POMT2, PPAN, PRR14L, RAB3IL1, RAC3, RAD54L2, RGS17,
RIBC2, SGTA, SHPK, SLC12A9, SREBF1, STARD13, STX1A, TAGLN3, TMEM121, TMEM39B, TMEM8B, TOPORS, TOR4A, TSPAN1, TSPAN8, TSPYL2, WDR76, ZBTB44, ZC3H12A, ZC3H3, ZNF574, ZNF606
